Organism: Homo sapiens
Source: Enrichr library L1000 Kinase and GPCR Perturbations
Set type: genes differentially expressed after knockdown, knockout, mutation or overexpression of the named gene
Resource: https://clue.io/

Up-regulated or higher (300):
A4GALT, ABCB11, ABHD8, ABL2, ACTR10, ADAM18, ADAM22, ADAMTS7, ADARB1, ADCY1, ADGRB1, ADRA1A, ADRA1B, ADRA1D, AFF2, AFF4, AGAP2, AHCYL2, AKT2, ALDOAP2, ANKMY1, ANKRD7, ANKS1B, ARL4D, ATG13,
ATG4B, ATXN2L, ATXN7L1, AVL9, AVPR1B, C22orf31, CACNA1F, CACNA1G, CACNG4, CADM4, CALCOCO1, CAPN10, CASS4, CCDC40, CCN2, CCT6B, CCT8L2, CDH20, CDK5R1, CDYL, CEMP1, CEP131, CETP, CHRNA4, CLDN9,
CLN8, CNGB3, COL19A1, CPLANE2, CRHR2, CRYGC, CSN3, CSNK1G1, CT62, CXCL2, CXCR5, CXXC1, CYLC1, CYP2D6, CYP2W1, DCAF13, DCAF7, DCAKD, DCHS2, DESI2, DGKE, DGKQ, DHX34, DHX35, DMRT1,
DNAAF8, DNAH3, DOCK5, DOCK6, DRC11, DSTYK, DUSP21, DUX4L8, EEF1AKMT2, EFNA2, EPM2A, ERCC3, EXOC7, F2RL3, FAM120C, FAM204A, FAM215A, FAM66D, FEM1B, FER1L4, FGF8, FLJ11292, FSCN2, GALR2, GAS8-AS1,
GEMIN7, GIPR, GP5, GPR135, GPR27, GPR37L1, GRTP1, GSTT4, H2BC15, HCN2, HNF4A, HOXA4, HOXD9, HTR6, HTT, ID2B, IDE, IGHV5-78, IL19, IMPG2, INTS1, IPO8, IQCE, IRGC, IRS4,
KCNAB2, KCNQ4, KIF1C, KIF25-AS1, KIR3DX1, KLHL12, KLK15, KMT2D, KNL1, KRT84, L3MBTL1, LARGE1, LCAT, LHX5, LIMD2, LMTK2, LOC100294145, LOC100507164, LOC157562, LOC220077, LOC400084, LOC440792, LOC57399, LPAL2, LRRN2,
MADCAM1, MAK, MAP4K2, MAPK8IP1, MBL1P, MC3R, MCF2, MCM3AP, MCM4, MKRN3, MLL4, MLLT1, MON1B, MPL, MRTFA, MTHFR, MTMR8, MTMR9, MYRF, N4BP2L2-IT2, NACA, NAG18, NCKIPSD, NCOR1, NDST4,
NECTIN1, NEU2, NEUROG3, NGB, NKX2-8, NOVA2, NR6A1, NRF1, NTN3, NUP50, OBSCN, OSBPL7, PAPOLG, PAX3, PAX7, PCDHA3, PDCD1, PDE6H, PDGFB, PDPR, PDZD7, PGK2, PHAF1, PI4K2A, PIK3C3,
PITPNM3, PIWIL2, PLCB3, PLEKHH3, PLPBP, PNPLA2, POU2F2, POU3F3, PPARA, PPARD, PPP1R2C, PPP1R37, PPP2CB, PRDM16, PRKACG, PRM2, PRMT2, PRMT8, PROS1, PSG1, PSG11, PSG4, PSG7, PSMD2, PSPN,
PTPN9, PTPRU, PURG, PXN, R3HCC1L, RADX, RBBP9, RBMXL2, RBPJL, RFC1, RFXAP, RNF6, RORB, RPGRIP1, SAA3P, SCAND2P, SH3GL3, SHANK1, SIX5, SLC13A4, SLC18A3, SLC1A4, SLC26A1, SLC35F5, SLC6A11,
SLCO5A1, SNTB2, SOAT2, SP3P, SPN, SPTLC3, SSTR5, SSX5, STEEP1, STX2, SUPT5H, SYT5, TAF7L, TBC1D22B, TBC1D29P, TBX10, TCP10L3, TDRD3, TEX28, TIMM8A, TMEM39A, TNP2, TONSL, TOP3B, TREH,
TRIM27, TRMT44, TSSK2, TTC21B, TTTY2, TULP1, UBE2O, VAX2, VCPIP1, VPS13B, VPS39, WIF1, WNT1, XPO4, YJU2B, YY1, ZNF10, ZNF287, ZNF460, ZNF484, ZNF571, ZNF835, ZPBP, ZPR1P1, ZZEF1

Down-regulated or lower (300):
ETV4, GPR132, DNAJC16, CCDC82, BTRC, FOXN1, TIMM10B, ATF7IP, LCMT1, SYNJ2, TPT1P8, RPS12, MYCNOS, PRRG2, SDHA, LMF1, TNFSF12, KIR2DS5, GBA1LP, STAT2, H2AC4, PDLIM4, ABCB9, RPS6, HLA-DOA,
LOC730227, AKIP1, KCND1, NOL12, SLC35E2A, KIR2DS3, RHPN1-AS1, CEACAM3, B4GALT2, MC1R, NOX5, DOLPP1, HTR1D, GYPB, ZNF446, NPAS2, TNK1, GAL3ST4, EFCAB11, INPP4A, CYP2C18, ZC4H2, DAP3, TMPRSS5, AGFG2,
PXDN, EFNA5, CIITA, KLF8, TRAF2, MCL1, FDPS, SPTBN4, CASP6, FPR2, LINC00474, KLRC4, HRH3, PAX9, KIF15, PCDHGA9, OGFOD3, VIM, MED8, RBM26, POM121L2, SCGB2A1, EMC1, SOCS3, ERAP2,
SCRN3, NDUFAF5, ANXA2P3, GTF2E2, TAOK2, SMUG1, C6orf15, RNF122, OR1F2P, RTEL1, BCL2, CDKL5, PRO2012, ZNF174, TSR3, GOLGA1, SEC22A, NPAP1, CDC20, LHB, DPAGT1, NLRX1, FPGT, CBX8, IKBKE,
GTF3C2, OR12D2, RBM22, CYP2R1, SPIN2A, PAFAH1B2, ZNF609, CCNB1, POLR1E, SMPD1, TBL1Y, DNAH2, MLLT10, HRH1, ST3GAL4, ROR2, OAZ3, CMKLR1, SMAP1, DYM, CHRNA6, CCDC30, ULBP1, LINC01963, GDF5,
IRF2BP1, LOC79999, COLQ, ATXN8OS, LOC100506571, C3orf18, H2AX, CASR, TBXAS1, NHLRC2, CHAT, NOS2, FEV, KRTAP5-8, ARK2N, FAM3A, CCDC134, PRORP, SLC7A4, NUBP2, KREMEN2, TRAV8-3, SMAD4, PTPRJ, TM2D1,
ONECUT1, MAPRE3, INTS7, PIGO, NPRL3, GNAT1, RRH, GPR45, HLCS, USP14, OR7A17, LOC100131532, ARR3, WDR59, POLR2L, ITGB3, RPS29, ZNF639, DENND6B, RPL17, IBTK, ZC3H15, ZBTB7A, CIZ1, INF2,
TRIM62, UNKL, RNF185, GALK1, MC5R, GLRB, MTOR, PCNX1, TCF3, NTSR1, ZIC4, THTPA, KLRD1, SLC6A5, APBB1, CCN1, ADAM12, FGF16, UBE3B, OR7A10, KPTN, SLC8A1, CMKLR2, TMEM161A, RPL13P5,
TLX1, LRCH1, ALAD, ATP9B, OR2J3, INVS, STX17, EXOSC2, SLC50A1, RMND5B, HS3ST3B1, ZMYM1, TOR1A, TAAR3P, GABRR2, NABP1, BORCS8, OSBPL10, DOLK, PRDX2, TRIM17, FGF22, BIN3-IT1, GMEB1, CRYBA4,
GPR137, LGI2, CCDC71, HDAC3, FANCA, MOS, RABEP2, KDM4C, FOXI1, NHERF4, MIF, GPR107, FAM149B1, VPS33A, HOXC5, SUV39H2, SGF29, STAT5A, EXOSC5, ANTXR1, ETV6, CREG1, OTUD7B, TSSC4, UBAP2L,
DOP1A, CENPO, OR1F1, TCF20, ALKBH4, FFAR3, ALLC, ALOX12, SH3BP1, SLC18A1, TNIP3, NCK1, ADAMTSL4, CHRNB3, KRT32, SLC66A3, MRE11, RIMS2, SSX7, WARS2, RTN2, ZDHHC6, LINC00597, FBXO22, GPATCH4,
SF3B3, TRD, SLC2A6, KCNJ14, DNA2, LEMD3, RAB14, PYHIN1, KCNK7, KIR2DL1, FAM76A, NPY2R, NPR2, NUDT7, EYA3, BTD, ZNF613, SEC24B, DIO3, QRICH1, CTF1, B4GALT7, CHRNE, IFNAR2, BAIAP2L2

Gene list: GPRC5C knockdown 96h HA1E
